CPC016 A549 24H-ag 957-10.0
Homo sapiens, Enrichr library LINCS L1000 Chem Pert

Set type: genes differentially expressed after treatment with a drug or compound
Resource: https://clue.io/

Up-regulated or higher (54):
CD81, WASHC3, CYP2R1, H2BC8, HDC, DVL1, MARS1, NOS2, MAN2B1, ANKRD12, ITGA1, OR3A3, PDIA3, ASB4, CALU, A4GALT, IL21R, GAPDH, MLEC, HNRNPA3, EDEM2, DUOX2, CD63, TALDO1, MBTPS1,
CSAD, POLR2I, EXT1, DTL, NUP42, CLN3, CASKIN2, CASP6, ACAA2, ERBIN, LIMK1, AAGAB, PDLIM4, CA2, JUN, TANC2, CNTN5, NOTCH2, EIF4E, NOX4, ARHGAP12, ITGA10, KIRREL1, PTK2B, EP300,
EPHA7, BFSP1, DOCK6, FN1

Down-regulated or lower (44):
NQO2, MVB12B, AGRN, CCDC40, GRIA3, AGL, CORO1A, KRT10, DSN1, CYLC1, ASAP3, CDKN2D, ARID1A, CEP85, ADGRE5, BRIX1, NALF2, CCL22, DENR, EPHA3, LINC00574, PLEKHH3, ZNF586, CNOT6, BCR,
DRD1, ADCK2, NRTN, KLK13, CASP1, IL1R1, GABRP, IL13RA1, CRIPT, NRSN2, CCDC33, CDC14B, CCNB1, CCDC15, AMIGO2, EAF2, LONRF3, ABHD5, FBXL6
